Pemetrexed_Hs 766T
Homo sapiens, Harmonizome dataset Tahoe Therapeutics Tahoe 100M Perturbation Atlas

Pemetrexed perturbation in Hs 766T cell line (Tahoe Therapeutics)

Set type: drug perturbation
Association: gene-drug perturbation associations by differential expression of gene following drug perturbation
Measurement: gene expression by RNA-seq

Increased expression (100):
TIMP3, FLNB, MYH9, PTMA, FLNA, CLU, KRT17, MSN, PLEC, PODXL, PGK1, APLP2, CANX, PPP1R15A, B2M, HSP90AB1, HNRNPA1, BHLHE40, HSP90B1, SQLE, CD9, LDHA, ALCAM, PALM2AKAP2, RPS3,
BNIP3L, ENO1, RAI14, MYO10, CALR, NCOR2, SERPINE1, TNIP1, HSPA5, CAP1, TGM2, KRT14, SF3B2, ITGA6, PRRC2C, MACF1, HNRNPU, RPL11, RPL7, CEP250, HLA-E, ATP2B4, PKM, TMSB10, MCL1,
ARRDC3, TPM3, FUT8, EZR, ANO1, TMSB4X, ASAP2, KCNMA1, HDGF, TTC3, PCBP2, DIAPH1, EMP1, ERO1A, CALB1, GOLGA4, SLK, SRRM2, KRT6A, KISS1, EIF2S2, PSD3, COL17A1, CAPN2, ATF4,
ZEB1, EFHD2, RASAL2, IGFBP6, LAMC2, EEF2, GRB10, RPS12, SET, NPM1, EHBP1L1, VEGFA, APP, RPS4X, LAMC1, ZMIZ1, PRSS23, ANXA1, RPS6, TINAGL1, KRT18, DLGAP4, RCOR1, ITPRID2, ANLN

Decreased expression (100):
- CD55 (CD55 molecule (Cromer blood group))
- OSMR (oncostatin M receptor)
- IL1RAPL1 (interleukin 1 receptor accessory protein like 1)
- CD44 (CD44 molecule (IN blood group))
- PRELID2 (PRELI domain containing 2)
- FOXP1 (forkhead box P1)
- PDE4D (phosphodiesterase 4D)
- AOPEP (aminopeptidase O (putative))
- FOXO1 (forkhead box O1)
- MBNL1 (muscleblind like splicing regulator 1)
- GAPDH (glyceraldehyde-3-phosphate dehydrogenase)
- MYOF (myoferlin)
- KIAA1217 (KIAA1217)
- CEMIP (cell migration inducing hyaluronidase 1)
- RPS21 (ribosomal protein S21)
- SLC5A3 (solute carrier family 5 member 3)
- RIN2 (Ras and Rab interactor 2)
- DPYD (dihydropyrimidine dehydrogenase)
- RBM39 (RNA binding motif protein 39)
- KLF5 (KLF transcription factor 5)
- RERE (arginine-glutamic acid dipeptide repeats)
- NEK7 (NIMA related kinase 7)
- ANKRD10 (ankyrin repeat domain 10)
- NT5C2 (5'-nucleotidase, cytosolic II)
- CNTNAP3 (contactin associated protein family member 3)
- RIGI (RNA sensor RIG-I)
- SPATS2L (spermatogenesis associated serine rich 2 like)
- LOC112694756 (uncharaterized LOC112694756)
- SMYD3 (SET and MYND domain containing 3)
- NRIP1 (nuclear receptor interacting protein 1)
- CAV1 (caveolin 1)
- ABL2 (ABL proto-oncogene 2, non-receptor tyrosine kinase)
- SMAD3 (SMAD family member 3)
- NIPBL (NIPBL cohesin loading factor)
- PTPN13 (protein tyrosine phosphatase non-receptor type 13)
- HSD17B2 (hydroxysteroid 17-beta dehydrogenase 2)
- NRG1 (neuregulin 1)
- AP3B1 (adaptor related protein complex 3 subunit beta 1)
- CUL4B (cullin 4B)
- ARHGAP29 (Rho GTPase activating protein 29)
- RICTOR (RPTOR independent companion of MTOR complex 2)
- ITGBL1 (integrin subunit beta like 1)
- ZNFX1 (zinc finger NFX1-type containing 1)
- DDX60L (DExD/H-box 60 like)
- BRIP1 (BRCA1 interacting DNA helicase 1)
- ANKRD12 (ankyrin repeat domain 12)
- RPS24 (ribosomal protein S24)
- ANKRD28 (ankyrin repeat domain 28)
- SLC45A4 (solute carrier family 45 member 4)
- SLC9A8 (solute carrier family 9 member A8)
- BMAL2 (basic helix-loop-helix ARNT like 2)
- JAG1 (jagged canonical Notch ligand 1)
- PDLIM5 (PDZ and LIM domain 5)
- ARF1 (ARF GTPase 1)
- SEMA3C (semaphorin 3C)
- VPS13B (vacuolar protein sorting 13 homolog B)
- IGF2 (insulin like growth factor 2)
- CTNND1 (catenin delta 1)
- NIBAN2 (niban apoptosis regulator 2)
- ZNF217 (zinc finger protein 217)
- TXNRD1 (thioredoxin reductase 1)
- NRCAM (neuronal cell adhesion molecule)
- LDLR (low density lipoprotein receptor)
- IER3 (immediate early response 3)
- PARP4 (poly(ADP-ribose) polymerase family member 4)
- TPT1 (tumor protein, translationally-controlled 1)
- TGFBR2 (transforming growth factor beta receptor 2)
- UBE2H (ubiquitin conjugating enzyme E2 H)
- EFNA5 (ephrin A5)
- MBD5 (methyl-CpG binding domain protein 5)
- RPS6KA3 (ribosomal protein S6 kinase A3)
- ELF2 (E74 like ETS transcription factor 2)
- IFI44 (interferon induced protein 44)
- IL6ST (interleukin 6 cytokine family signal transducer)
- GPRC5A (G protein-coupled receptor class C group 5 member A)
- HIBCH (3-hydroxyisobutyryl-CoA hydrolase)
- FUS (FUS DNA/RNA binding protein)
- ETS2 (ETS proto-oncogene 2, transcription factor)
- FOXK1 (forkhead box K1)
- B4GALT5 (beta-1,4-galactosyltransferase 5)
- IGFBP4 (insulin like growth factor binding protein 4)
- ADAMTS16 (ADAM metallopeptidase with thrombospondin type 1 motif 16)
- IMMP2L (inner mitochondrial membrane peptidase subunit 2)
- MEF2C (myocyte enhancer factor 2C)
- PNISR (PNN interacting serine and arginine rich protein)
- METTL15 (methyltransferase 15, mitochondrial 12S rRNA N4-cytidine)
- SSBP2 (single stranded DNA binding protein 2)
- RPL34 (ribosomal protein L34)
- NHS (NHS actin remodeling regulator)
- PHF21A (PHD finger protein 21A)
- FAM3C (FAM3 metabolism regulating signaling molecule C)
- N4BP2L2 (NEDD4 binding protein 2 like 2)
- PALLD (palladin, cytoskeletal associated protein)
- MDM2 (MDM2 proto-oncogene)
- FAF1 (Fas associated factor 1)
- LIFR (LIF receptor subunit alpha)
- SLC38A1 (solute carrier family 38 member 1)
- CDC42BPA (CDC42 binding protein kinase alpha)
- DCBLD2 (discoidin, CUB and LCCL domain containing 2)
- DOK5 (docking protein 5)
